CPC018 HT29 6H-gp 2a-10.0
Homo sapiens, Enrichr library LINCS L1000 Chem Pert

Set type: genes differentially expressed after treatment with a drug or compound
Resource: https://clue.io/

Up-regulated or higher (14):
- ALDH6A1 (aldehyde dehydrogenase 6 family member A1)
- ARHGEF3 (Rho guanine nucleotide exchange factor 3)
- ARIH1 (ariadne RBR E3 ubiquitin protein ligase 1)
- BLNK (B cell linker)
- BLOC1S1 (biogenesis of lysosomal organelles complex 1 subunit 1)
- BMP10 (bone morphogenetic protein 10)
- CPS1 (carbamoyl-phosphate synthase 1)
- CRB1 (crumbs cell polarity complex component 1)
- HESX1 (HESX homeobox 1)
- ICAM3 (intercellular adhesion molecule 3)
- NFIB (nuclear factor I B)
- PTK2B (protein tyrosine kinase 2 beta)
- SLC14A2 (solute carrier family 14 member 2)
- SUGCT (succinyl-CoA:glutarate-CoA transferase)

Down-regulated or lower (15):
- ADD3 (adducin 3)
- ATP1B1 (ATPase Na+/K+ transporting subunit beta 1)
- ATP6V0A1 (ATPase H+ transporting V0 subunit a1)
- DTNA (dystrobrevin alpha)
- GDPD5 (glycerophosphodiester phosphodiesterase domain containing 5)
- HAVCR1 (hepatitis A virus cellular receptor 1)
- HNF4A (hepatocyte nuclear factor 4 alpha)
- HUNK (hormonally up-regulated Neu-associated kinase)
- HUS1 (HUS1 checkpoint clamp component)
- IDUA (alpha-L-iduronidase)
- KAZALD1 (Kazal type serine peptidase inhibitor domain 1)
- KIF18B (kinesin family member 18B)
- NUDT7 (nudix hydrolase 7)
- PLEKHH3 (pleckstrin homology, MyTH4 and FERM domain containing H3)
- POU4F2 (POU class 4 homeobox 2)
